# BRD-K17497770_-666_MCF7_6.0_h_10.0_um

Organism: Homo sapiens
Source: Harmonizome dataset LINCS L1000 CMAP Signatures of Differentially Expressed Genes for Small Molecules
Set type: small molecule perturbation
Association: gene-small molecule associations by differential expression of gene following small molecule perturbation
Measurement: gene expression by L1000 assay

Increased expression (108):
MAT2A, SLC7A7, STC2, SLC3A2, AKR1C2, GABARAPL1, DNAJB9, SLC2A3, ALDH3A1, MT1F, IMPA2, UCHL1, SCRG1, MAFG, TGFBI, KYNU, PAPSS2, CXCL8, TSC22D3, SLC16A3, SLC1A1, AKR1B10, ADM, FOSL1, HLA-C,
FGF13, TXN, VIM, TXNRD1, FKBP11, 1060P11.3, ASPH, STT3A, SERPINE2, ABHD4, LMCD1, PCSK1, IFRD1, NUCB2, PGD, MT1M, KRT6B, SH3YL1, VEGFA, ABCB6, ANPEP, AK4, VLDLR, ABLIM1, SLC7A11,
TKT, NAMPT, EML3, NRCAM, NPR3, ME1, HSPA1A, BHLHE40, MAP7, MYC, TSKU, BNIP3, NEBL, SLC1A4, GSTA1, PLIN2, P4HB, NFIL3, SERPINA3, S100A12, TCN1, AKR1C3, SEL1L3, HTATIP2, SQSTM1,
SPINK2, HLA-DPB1, EDEM1, MAN1A1, HSPA5, DHCR7, PROM1, SLC47A1, DDIT3, GCLM, HMOX1, NQO2, PLPP3, G6PD, SLC33A1, CEP57, AMDHD2, TAF1D, KDM3A, HSPA6, HERPUD1, GATA6, TNFAIP6, KCNE4, RIOK3,
DNAJC10, FTH1, CD163, EPHX1, SMOX, AKR1C1, TRIM16, CALCOCO2

Decreased expression (54):
- ACTG2 (actin gamma 2, smooth muscle)
- ALB (albumin)
- ARHGDIB (Rho GDP dissociation inhibitor beta)
- BCHE (butyrylcholinesterase)
- BTG2 (BTG anti-proliferation factor 2)
- CAMK2N1 (calcium/calmodulin dependent protein kinase II inhibitor 1)
- CCL20 (C-C motif chemokine ligand 20)
- CCNE2 (cyclin E2)
- CD24 (CD24 molecule)
- CDK1 (cyclin dependent kinase 1)
- CDK14 (cyclin dependent kinase 14)
- COL4A5 (collagen type IV alpha 5 chain)
- CTSH (cathepsin H)
- CXCL13 (C-X-C motif chemokine ligand 13)
- CXCL14 (C-X-C motif chemokine ligand 14)
- DDX17 (DEAD-box helicase 17)
- DHX9 (DExH-box helicase 9)
- DNM1L (dynamin 1L)
- DPT (dermatopontin)
- EFNA1 (ephrin A1)
- ENC1 (ectodermal-neural cortex 1)
- FAIM (Fas apoptotic inhibitory molecule)
- FBLN1 (fibulin 1)
- GUCY1B1 (guanylate cyclase 1 soluble subunit beta 1)
- H2AZ2 (H2A.Z variant histone 2)
- HES1 (hes family bHLH transcription factor 1)
- HSD11B2 (hydroxysteroid 11-beta dehydrogenase 2)
- ID1 (inhibitor of DNA binding 1)
- ID3 (inhibitor of DNA binding 3)
- IGHM (immunoglobulin heavy constant mu)
- ISG15 (ISG15 ubiquitin like modifier)
- LAPTM4B (lysosomal protein transmembrane 4 beta)
- LPAR6 (lysophosphatidic acid receptor 6)
- LRRC17 (leucine rich repeat containing 17)
- NIPSNAP2 (nipsnap homolog 2)
- NR2F1 (nuclear receptor subfamily 2 group F member 1)
- NUSAP1 (nucleolar and spindle associated protein 1)
- PCLAF (PCNA clamp associated factor)
- PEG10 (paternally expressed 10)
- POSTN (periostin)
- PTGS1 (prostaglandin-endoperoxide synthase 1)
- PVALB (parvalbumin)
- RNASE1 (ribonuclease A family member 1, pancreatic)
- SECISBP2L (SECIS binding protein 2 like)
- SELENBP1 (selenium binding protein 1)
- SLC26A3 (solute carrier family 26 member 3)
- SMYD3 (SET and MYND domain containing 3)
- STK39 (serine/threonine kinase 39)
- SUCLG2 (succinate-CoA ligase GDP-forming subunit beta)
- TACSTD2 (tumor associated calcium signal transducer 2)
- TBC1D9 (TBC1 domain family member 9)
- TCIM (transcriptional and immune response regulator)
- TMSB15A (thymosin beta 15A)
- UCP2 (uncoupling protein 2)
